Gene set: LJP006 MDAMB231 24H-PF-562271-10
Species: Homo sapiens
Database: Enrichr library LINCS L1000 Chem Pert
Set type: genes differentially expressed after treatment with a drug or compound
Resource: https://clue.io/

Up-regulated or higher (136):
A2M AAMDC ABCG1 ACKR1 ACKR3 ACOT7 ADAMTS1 ADH1B AHCY AQP1 ASMTL ASPN ATF3 ATP5F1E ATP5MC3 BHLHE40 BSG C1orf54 CADM1 CCL19 CCL21 CD48 CD52 CDKN1C CES1
CFD CH25H CHAC1 CLDN10 CLU COX17 COXFA4 CPE CSTA CTTN CXADR CXCL13 CYB5A DPT ECM1 EEF1A2 EGFL6 EGR2 EGR3 ENPP2 EPAS1 EPB41L3 FABP5 FGFR3 FHL1
FMO2 FN1 FOLR1 FOS GADD45B GALNS GNAI1 GNAS GPNMB GUCY1A1 GUCY1B1 GUK1 HES1 HGF HLA-DPA1 HLA-DQA1 HLA-DQB1 HLA-DRA HMGN5 HTRA1 IDS IER3 IGFBP2 IGFBP3 IL1R1
ISYNA1 ITGAV ITM2A ITM2C JAG1 LAMP2 LAMP3 LGALS3 LGMN LRPAP1 MAOA ME1 MMP1 MSX1 MYC NDUFA1 NDUFA3 NDUFB2 NEFL NFIL3 NR4A1 NR4A2 NR4A3 NTS NUCB1
OLFML3 PDGFRA PRKCB PTGDS PXMP2 RAMP1 RARRES2 RBP4 REG1A RGS1 RGS5 SCG2 SCGB1A1 SDC2 SEL1L3 SEPTIN6 SERPING1 SH3BGRL SLC39A4 SLPI SORD SSR4 TCFL5 TENT5A TFPI2
TIMP3 TIPARP TMSB15A TNFAIP3 TPGS2 TSPAN13 TWIST1 TYROBP UQCR11 VWF XIST

Down-regulated or lower (100):
- DKK1 (dickkopf Wnt signaling pathway inhibitor 1)
- KRT6B (keratin 6B)
- TMPO (thymopoietin)
- GINS1 (GINS complex subunit 1)
- CDC25B (cell division cycle 25B)
- SLC16A3 (solute carrier family 16 member 3)
- CEP55 (centrosomal protein 55)
- LIPG (lipase G, endothelial type)
- CDC6 (cell division cycle 6)
- TIMM9 (translocase of inner mitochondrial membrane 9)
- ASXL2 (ASXL transcriptional regulator 2)
- TOP2A (DNA topoisomerase II alpha)
- CDC20 (cell division cycle 20)
- ARF6 (ARF GTPase 6)
- NUP62 (nucleoporin 62)
- AURKA (aurora kinase A)
- MARCKS (myristoylated alanine rich protein kinase C substrate)
- SERPINB6 (serpin family B member 6)
- HMGB2 (high mobility group box 2)
- KEAP1 (kelch like ECH associated protein 1)
- NOTCH2 (notch receptor 2)
- DNAJB1 (DnaJ heat shock protein family (Hsp40) member B1)
- MELK (maternal embryonic leucine zipper kinase)
- PLAC8 (placenta associated 8)
- PCGF2 (polycomb group ring finger 2)
- HNRNPH1 (heterogeneous nuclear ribonucleoprotein H1)
- TXLNA (taxilin alpha)
- GLOD4 (glyoxalase domain containing 4)
- DNAJA1 (DnaJ heat shock protein family (Hsp40) member A1)
- GCH1 (GTP cyclohydrolase 1)
- EIF4E (eukaryotic translation initiation factor 4E)
- PIP4K2B (phosphatidylinositol-5-phosphate 4-kinase type 2 beta)
- ATP1B1 (ATPase Na+/K+ transporting subunit beta 1)
- PLK1 (polo like kinase 1)
- PRC1 (protein regulator of cytokinesis 1)
- SYNRG (synergin gamma)
- PSMD11 (proteasome 26S subunit, non-ATPase 11)
- ITGA6 (integrin subunit alpha 6)
- SUV39H1 (SUV39H1 histone lysine methyltransferase)
- FOSL1 (FOS like 1, AP-1 transcription factor subunit)
- CNOT7 (CCR4-NOT transcription complex subunit 7)
- GALNT10 (polypeptide N-acetylgalactosaminyltransferase 10)
- RIN2 (Ras and Rab interactor 2)
- MGAT2 (alpha-1,6-mannosyl-glycoprotein 2-beta-N-acetylglucosaminyltransferase)
- USP7 (ubiquitin specific peptidase 7)
- ATF1 (activating transcription factor 1)
- TRAPPC3 (trafficking protein particle complex subunit 3)
- RRM2 (ribonucleotide reductase regulatory subunit M2)
- MCM3 (minichromosome maintenance complex component 3)
- SLC43A3 (solute carrier family 43 member 3)
- KRT15 (keratin 15)
- RASA1 (RAS p21 protein activator 1)
- WDR6 (WD repeat domain 6)
- MACF1 (microtubule actin crosslinking factor 1)
- H2AX (H2A.X variant histone)
- YWHAE (tyrosine 3-monooxygenase/tryptophan 5-monooxygenase activation protein epsilon)
- CENPA (centromere protein A)
- STXBP1 (syntaxin binding protein 1)
- HSPA8 (heat shock protein family A (Hsp70) member 8)
- KCNN4 (potassium calcium-activated channel subfamily N member 4)
- KIF2C (kinesin family member 2C)
- FZD7 (frizzled class receptor 7)
- CLTA (clathrin light chain A)
- CDC42EP3 (CDC42 effector protein 3)
- EIF5A (eukaryotic translation initiation factor 5A)
- FEN1 (flap structure-specific endonuclease 1)
- IGFBP4 (insulin like growth factor binding protein 4)
- ZC3H4 (zinc finger CCCH-type containing 4)
- NDC80 (NDC80 kinetochore complex component)
- LMNB1 (lamin B1)
- APOBEC3B (apolipoprotein B mRNA editing enzyme catalytic subunit 3B)
- PCNA (proliferating cell nuclear antigen)
- AK1 (adenylate kinase 1)
- LY6D (lymphocyte antigen 6 family member D)
- MKI67 (marker of proliferation Ki-67)
- PDE4B (phosphodiesterase 4B)
- EED (embryonic ectoderm development)
- TRIM16 (tripartite motif containing 16)
- LASP1 (LIM and SH3 protein 1)
- CCNA2 (cyclin A2)
- ARFIP2 (ARF interacting protein 2)
- TRAM2 (translocation associated membrane protein 2)
- ELOVL6 (ELOVL fatty acid elongase 6)
- PRPF4 (pre-mRNA splicing tri-snRNP complex factor PRPF4)
- USP1 (ubiquitin specific peptidase 1)
- DLGAP5 (DLG associated protein 5)
- CALML5 (calmodulin like 5)
- PTX3 (pentraxin 3)
- SOX9 (SRY-box transcription factor 9)
- TUBB4B (tubulin beta 4B class IVb)
- MYO10 (myosin X)
- KRT14 (keratin 14)
- NET1 (neuroepithelial cell transforming 1)
- CCNB2 (cyclin B2)
- SPP1 (secreted phosphoprotein 1)
- AURKB (aurora kinase B)
- RNPS1 (RNA binding protein with serine rich domain 1)
- BLMH (bleomycin hydrolase)
- NMI (N-myc and STAT interactor)
- RAB14 (RAB14, member RAS oncogene family)
